H2B Monoubiquitination Coordinating H3K4Me3 GSE72238 1
Mus musculus, Enrichr library RNAseq Automatic GEO Signatures Mouse

Study: GSE72238
Set type: genes differentially expressed between conditions of a GEO RNA-seq study

Up-regulated or higher (249):
Magi3 Uxs1 Rab7 Klf3 Stau1 Ndnf Rgs5 mt-Co3 Vav2 Dag1 Fam107b Sh2b3 Prg4 Kctd20 Dnaaf9 Sesn2 Prkar2a Clstn1 Sprr1a Pik3c2a Ptprq Tram2 Appbp2 Scarb2 Lamp1
Golga3 Dcaf7 Gna12 Dpy19l4 Il18rap Abhd2 Sema3c Chmp4c Ulk1 Lrp2 Sema3e Mturn Srcap Rora Lamc2 Fam8a1 Dsp Fam110c Tjp1 Dgkk Tgoln1 Tnpo1 Sacs Wasf3 Jmy
Spag9 Numb C1galt1 Dcbld2 Larp4b Nomo1 Mxd4 Hdac4 Thyn1 Isyna1 Atp11a Tmem234 Abcb10 Zfyve9 Slc36a4 Ugdh Cubn Sestd1 Aldh1a1 Clip1 Sptbn1 Alg11 Bhlhe41 Cdk6 Scyl2
Cdh17 Cacng7 Rcor1 Ttll4 Arl1 Zc3hav1 Ago2 Atrn Mark2 Serpinb1a Vgll4 Jak1 Slc26a2 Oxr1 H3c14 D5Ertd579e Uck2 Vnn1 Tmem127 Ap2a2 Helz Htr1b Jam2 Kitl P3h2
Casp3 Man1a Selp Egfr Nmt2 Afdn Tctn1 Ces2g Nf2 Arl5b Ivl Pros1 Luzp1 Ei24 Exoc4 Odc1 Fignl2 Rnf141 Ctxnd1 Sox4 Reep3 Myo10 Lsm12 Ppp1r2 Bmpr2
Tmem245 Pign Rras2 Noc2l Hoxa7 Cbl Clcn5 Ppp3ca Crebbp Rest Zbtb38 Ankrd13c Elf4 Clu Ern1 Purb Slc30a4 Herc3 Bop1 Col28a1 Tmem72 Bpnt2 Aif1l Dnajb14 Atf7
Dusp8 Glg1 Cers6 Mrgbp Tbl1x Gclc Grem1 Gdf11 Plat Sat1 Spred2 Cpd Anxa8 CYHR1 Gm10643 Osbpl3 Crct1 Pds5a Trim56 Npnt Ppp1r12b Nrdc Socs7 Vkorc1l1 Slit2
Gpr161 Peg3 Nhlrc3 Pcsk6 Dnajc5 Xrn1 Naa25 Mknk2 Gxylt2 Cacul1 Parm1 Mef2a Nbeal1 Efna3 Miga1 Ssh2 Pou2f1 Fitm2 Tollip Bcar1 Dennd5a Strn Rb1 Ankrd13b Pxdc1
Birc6 Fgf2 Crebl2 Ralgps1 Gm42715 Dusp14 Socs4 Scn3b Trip11 Atxn1 Syt17 Ccnt1 Gatad2b Mcpt8 Adamts1 H2-D1 Erdr1x Nrip1 BC005537 Ptprj Gabarapl2 Tmem87a Lpcat1 AU022252 Marchf7
Brd2 Sufu Ssh1 Akap1 Aplp2 Ces2e Ascc2 Glis3 Heg1 Inpp1 Ip6k1 Uhmk1 Tbck Cmtm4 Mark4 Pamr1 Gan Ptk2b Fbxl18 Mgam Ly6c1 Gls Slc35d1 Enah

Down-regulated or lower (250):
Acta2, Actg1, Actg2, Adam19, Adgra2, Adgre5, Aga, Akap12, Aldh18a1, Aldh1l2, Alkal1, Angptl2, Ankrd1, Anln, Antxr1, Anxa6, Arhgef2, Arhgef25, Armcx1, Armcx2, Aspn, Atad2, Atf4, Atf5, Bag2,
Bcat1, Bgn, Bok, Cavin2, Cavin3, Ccn4, Ccn5, Ccnb2, Cd248, Cd81, Cdc20, Cdc34, Cdh11, Cdk1, Cdk4, Cdkn1a, Cdr2l, Cemip, Chd2, Chd3, Chst12, Chst14, Ckap4, Clec2d, Cmtm3,
Cnn1, Cnn2, Cnot12, Col1a2, Col6a1, Col6a2, Col6a3, Col7a1, Cox20, Cplx2, Cpxm1, Creb3l1, Cspg4, Csrp1, Cstb, Ctc1, Cxcl12, Dact3, Dbi, Dkk2, Dlk1, Dmpk, Dnpep, E2f6, Ehbp1l1,
Emilin1, Emp2, Entrep3, Esyt1, Fblim1, Fbln2, Fbxw9, Fgf7, Fhl2, Filip1l, Fkbp1a, Flna, Fn1, Folh1, Galnt18, Gask1b, Gdi1, Gpr176, Gpx1, Grem2, Gys1, H1f0, Hcfc1r1, Herpud1, Hjurp,
Hmga2, Hmgb1, Hmmr, Hoxc6, Hsd17b7, Hsp90b1, Idh1, Idi1, Igfbp5, Igsf8, Il1rl1, Impact, Irgm1, Itga11, Itga5, Kdelr3, Kdm6b, Kif20a, Kif23, Lbh, Lclat1, Lgals1, Lgalsl, Lgr5, Lima1,
Lims2, Lmod1, Loxl1, Loxl2, Loxl3, Lpp, Lrrc15, Lrrc32, Lrrn1, Ltbp1, Maged1, Maged2, Maoa, Marcksl1, Mcam, Mcm2, Mcm3, Mcm4, Mcm6, Mex3a, Mki67, Mllt11, Mmp14, Mmp19, Morf4l2,
Mrgprf, Msmo1, Msrb1, Mthfd2, Myh11, Myl12b, Myl9, Nab2, Ncapd2, Nedd4, Nexn, Nisch, Nme4, Npas4, Nr4a1, Nradd, Nras, Nsdhl, Nyap1, Oat, Olfml2b, Pappa, Pcbp1, Pcbp4, Pclaf,
Pdgfra, Pdlim7, Phgdh, Pla2g7, Plp2, Plpp5, Plxna3, Pnrc2, Pofut2, Postn, Ppia, Prc1, Prdx4, Prss23, Psrc1, Ptn, Ptp4a3, Ptprn, Tns1, Racgap1, Rasa4, Rcn1, Rnf40, S1pr3, Scd1,
Scd2, Sec24d, Septin11, Septin5, Serpinf1, Sertad4, Sgce, Sh3pxd2b, Shc1, Slc39a1, Slc5a7, Slc66a3, Smarcd3, Smtn, Snai2, Snx5, Sqstm1, Stoml2, Sumf2, Tacc3, Tagln, Tagln2, Tbrg1, Tceal8, Tcf3,
Tfpi, Tgfb1i1, Tgfb3, Thbs1, Thy1, Timp1, Tll1, Tmsb4x, Tnc, Tnfrsf11b, Top2a, Topbp1, Tpi1, Tpm2, Tpm4, Tpx2, Trim35, Tsc22d3, Tuba4a, Txndc5, Ube2c, Vasp, Vegfa, Zmat3, Zwint
